Organism: Homo sapiens
Source: Harmonizome dataset Tahoe Therapeutics Tahoe 100M Perturbation Atlas
Set type: drug perturbation
Association: gene-drug perturbation associations by differential expression of gene following drug perturbation
Measurement: gene expression by RNA-seq

Increased expression (100):
SCG2 CHGB MYH9 TMSB4X IGFBP2 SMOC1 ADARB2 LOC112694756 MPRIP PELI2 NR3C1 ARGLU1 STC1 EEF2 KIF26B VGF NRG1 NBEA FNDC3A CALR PRELID3B SMC1A RPH3AL ACTG1 SLCO3A1
COL22A1 TMEM255B ZFHX3 NOLC1 KLHL29 SRRM2 NONO NR4A1 DOCK5 ASCL1 KRT18 RNF144A MT2A NUMA1 TPM3 NALF1 SET MSN INHBA CNKSR3 PTCHD4 SERGEF ST18 STAT1 TSHZ2
RNF213 NCOR2 GRB10 HUWE1 PLXNA2 DST SETX MT1X PAEP ASPH IFI6 JUN TSPYL2 NSMCE2 ASIC2 MAP4K4 SMARCA4 SIK2 SNTG1 CACNA1A KCNMB3 UBAP2L VAV2 GRIK1 GNL1
KCNJ6 IPO8 ZBTB7C STX16 SRP14 GPATCH4 HIPK2 RPTOR SON TRAPPC9 RPL36A DIDO1 RPL37 MSH2 HYOU1 AOPEP CDC37 SUB1 EXT1 BANP NAV2 HIVEP2 PRAG1 GPC6 VPS13D

Decreased expression (100):
TENM1 HSP90AA1 GAPDH TOP2A CENPF PTMA ZNF292 PABPC1 CALCA MIS18BP1 REV3L DTNA GPHN ASH1L HSPD1 G2E3 PDE4B ARID4B ADGRL2 SYT1 MKI67 MAP1B ZC3H15 SEPTIN7 RPS8
ROBO1 CCDC88A CKAP5 HSPA5 PDS5B TPX2 NCOR1 ANKRD28 PHIP NUCKS1 MATR3 CUL3 RTN4 XPO1 JMJD1C PCCA PKM PNISR SMC4 PLOD2 RSRC1 TTC19 PDIA3 NFIA SINHCAF
POLR2A WDR45B PEG10 RBM39 GNAS RPS11 ERO1A TENT5A RICTOR DSTN DLGAP5 PGAP1 EIF4A1 ZCCHC7 POTEF BBX ECT2 RPL8 FTL DENND1A FAAH2 BNIP3L LRPPRC KMT2E RB1CC1
ENO1 RALGAPA1 NBAS TNRC6B SLC36A4 NIPBL PPP2R2A SETD5 ATP11B COG5 TAX1BP1 RPL37A ZFR RPLP1 RPS23 CAMTA1 ROCK1 NPEPPS TAF1D CHCHD2 TUBB4B GAS2L3 PAICS DNAJC1 PACS1

Gene list: Riluzole hydrochloride_SHP-77
Riluzole hydrochloride perturbation in SHP-77 cell line (Tahoe Therapeutics)
